# Genes Up-Regulated In Genes Changed In HDACi 4B Treated Vs Untreated Healthy Donor Blood Cells GSE30933

Organism: Mus musculus
Source: Enrichr library HDSigDB Mouse 2021
Set type: gene signatures collected for Huntington's disease research
Resource: https://www.hdinhd.org/

Genes (724):
Abca3, Abca7, Abcg1, Abhd8, Ablim1, Ablim2, Acacb, Acp6, Acta2, Actrt3, Adamts4, Adamts6, Adamtsl5, Adarb1, Adcy4, Adgra2, Adgrl1, Adprm, Adrb2, Ahdc1, Ak3, Akap8l, Aldoc, Amot, Amz2,
Ang6, Angptl6, Ank3, Ankdd1a, Ankmy2, Ankrd55, Ankzf1, Ano8, Anxa1, Ap3m2, Ap4b1, Apba2, Apbb3, Arap3, Arg2, Arhgap32, Arhgef10, Arid3b, Armcx2, Asap3, Asns, Asprv1, Atg16l2, Atl1, Atp1b2,
Atp23, Atp2b4, Atp6v0e2, Atp6v1e2, AW551984, Axin2, B4galnt4, B4galt4, Bag3, Baiap2l1, Bcl6, Bcorl1, Begain, Bet1l, Bex3, Bicdl1, Bnipl, Bricd5, Brms1l, Bspry, Btg2, Cacna1f, Caly, Camk2n1, Camta1,
Capn12, Capn5, Caprin2, Card10, Card19, Cavin1, Cbr3, Cbx2, Cbx7, Ccdc112, Ccdc14, Ccdc66, Ccna1, Ccnb1ip1, Ccnd2, Cd5, Cd70, Cd96, Cdc42ep4, Cdc42ep5, Cdc50b, Cdc7, Cdca7l, Cdk2, Cdk6,
Cdkn2c, Cds1, Cela1, Cep68, Cep70, Cep95, Cgn, Chd9, Chst7, Cited4, Ckb, Cklf, Cldn12, Cldn7, Clec12a, Clec5a, Clhc1, Clic6, Clip3, Clk1, Clybl, Cmtm8, Cnfn, Cnn3, Cnpy4,
Cntnap1, Col18a1, Col6a3, Col9a2, Colq, Coq10a, Coro6, Cpeb3, Cpt1b, Cpt1c, Cr2, Crbn, Crip1, Crip2, Crygs, Csnk1e, Csrnp1, Cst6, Ctif, Ctla4, Ctnnal1, Cubn, Cutc, Cxadr, Cxcr6,
Cxxc5, Cyfip2, Cyp1a1, Cyp1a2, Cyp1b1, Cyp2r1, Cyp2u1, Dbn1, Dbndd1, Dchs1, Ddah2, Ddit4, Dennd2c, Depp1, Dgkd, Dhdh, Dhrs1, Dhrs13, Dixdc1, Dlk2, Dll1, Dll3, Dnajb2, Dnajc12, Dnhd1,
Dock3, Dock9, Dok4, Dusp14, Dusp4, Dyrk3, Echdc2, Ecrg4, Eef1a2, Efemp2, Efhd1, Efna1, Eif4a2, Elapor1, Elapor2, Elovl4, Eno2, Enpp4, Entpd4, Epha1, Ephb6, Erbb3, Erp27, Errfi1, Evl,
Extl2, F12, F2rl1, F5, Faap20, Fads3, Fam117b, Fam181b, Fam184a, Fam216a, Fam241b, Fam8a1, Fance, Fbln5, Fbxl15, Fbxl16, Fbxo2, Fbxo32, Fdxr, Fermt2, Fez1, Fgf11, Fgf9, Fgfrl1, Fhl1,
Fhl3, Fhod1, Flot1, Flywch1, Foxa3, Foxc1, Foxd2, Foxo1, Foxo4, Frmd6, Fsd1, Fxyd1, Fxyd2, Fxyd7, Fyco1, Fyn, Fzd3, Gabbr1, Gal3st4, Galr2, Gamt, Garre1, Gatad2b, Gcat, Gchfr,
Gdpd3, Gdpd5, Gfi1, Gipc1, Glipr2, Gls, Gls2, Gmcl1, Gna11, Gng8, Gnl1, Golga7b, Gpat3, Gpc2, Gpr171, Gpr18, Gprasp2, Gprasp3, Gprin3, Gpx3, Grin3b, Grpel2, Gse1, Gspt2, Gstm2,
Gtf2b, Gypc, Gzma, H2az1, H2bc12, H2bc14, H2bc15, H2bc21, H2bc6, Habp4, Hapln4, Hcfc1r1, Hdac7, Hddc3, Hecw2, Herc6, Hes6, Hip1r, Hnrnpdl, Hook2, Hoxb7, Hoxc4, Hpcal4, Hsd17b6, Hspa2,
Icam2, Icam4, Icos, Id2, Ier3, Ier5, Il16, Il18r1, Il18rap, Il1a, Ildr1, Inpp4b, Irf6, Isyna1, Itga3, Itgb1bp2, Itgb7, Itk, Itm2c, Jag2, Jarid2, Jsrp1, Kat6a, Kif1a, Kifc2,
Kir3dl1, Kiss1r, Klf12, Klhdc1, Klhl3, Klrg1, Krt73, L3mbtl3, Lama5, Laptm4b, Layn, Lef1, Lgals6, Lmbr1l, Lpar6, Lpin1, Lratd2, Lrg1, Lrig1, Lrrc1, Lrrc20, Lrrc56, Ltbp4, Ly9, Lypd3,
Lzts3, Mad2l2, Mamld1, Man2a2, Maoa, Map3k7cl, Map4k2, Mapk3, Mapk8ip3, Mapre3, Marcksl1, Mast4, Mesp1, Metrn, Mex3b, Mfge8, Mib2, Mllt11, Mmrn1, Morc4, Mpzl1, Mpzl2, Mrgbp, Mrpl43, Mrps21,
Mst1, Mt3, Mtarc1, Mtmr11, Mturn, Mxra7, Myadm, Myh10, Myl6b, Myo1c, Myo1d, Myo1g, Myom1, Myom2, N4bp2l2, Nabp1, Ncapd2, Nckap1, Ndfip2, Nectin3, Nfe2, Nipal3, Nkd2, Nlgn2, Nlrp12,
Nmb, Nme4, Nmrk1, Nod2, Nosip, Npas1, Nphp3, Nrbp2, Nrgn, Nrm, Nrsn2, Nrtn, Nt5dc2, Nt5m, Ntn5, Ntng2, Nudt10, Ocel1, Odad3, Olr1, Otud5, Ovgp1, P3h3, P3h4, Pacsin3,
Paqr8, Pask, Patj, Pcgf2, Pcnx2, Pcsk1n, Pcsk5, Pde5a, Pdzd4, Peli2, Pfkfb4, Pfkm, Pfkp, Pfn2, Pgap3, Pgbd1, Pgm2l1, Phf13, Phf20, Phldb1, Pias3, Pilrb2, Pkn3, Plaat3, Plac8,
Plcg1, Plcl2, Plekha5, Plekhb1, Plekhh2, Plxdc1, Plxnb1, Pmch, Pnma2, Podxl2, Pold4, Polr3gl, Pomgnt2, Pou2f1, Pou4f1, Ppfia3, Ppil3, Ppp1r13b, Ppp1r13l, Ppp1r16b, Ppp1r35, Ppp4r4, Prdm8, Prg2, Prg4,
Prkaa1, Prkcq, Pros1, Prr7, Prrt2, Prrt3, Prune1, Prxl2a, Ptch1, Pth2, Ptk2, Pttg1, Pus3, Pwwp3a, Pygo2, Qpct, Rab11fip5, Rab24, Rab3c, Rab3ip, Rabac1, Radx, Rai1, Rai2, Rala,
Ralgps1, Rapgef3, Rapgef6, Rara, Rasa3, Rasal1, Rassf7, Rbm17, Rbm33, Rbms2, Rcor3, Rec8, Reck, Reep5, Rell2, Rem2, Rexo2, Rexo5, Rfc4, Rftn1, Rfx2, Rfx7, Rgs16, Rgs2, Rhoc,
Rimklb, Rims3, Ring1, Rnase4, Rnf144a, Rnf157, Rnf167, Rnf24, Rnft2, Robo3, Rpl37rt, Rpp25, Rps6ka5, Rras, Rtn2, Rundc3a, Rundc3b, Rwdd2a, Rybp, S1pr1, Sall2, Samd1, Samd14, Sapcd2, Sarm1,
Scamp5, Scarf2, Scnn1a, Sec62, Sel1l3, Selenom, Sema4d, Sema4f, Septin3, Septin4, Septin6, Serpine2, Serpini1, Sf1, Sgce, Sh2d1a, Sh3bgrl2, Shisa2, Sirpa, Sirt4, Sit1, Skap1, Slamf6, Slc16a10, Slc16a11,
Slc17a7, Slc22a17, Slc22a23, Slc25a23, Slc25a29, Slc25a37, Slc26a6, Slc29a1, Slc29a2, Slc2a3, Slc35a1, Slc43a1, Slc44a1, Slc4a8, Smad3, Smagp, Smarcd3, Smc1a, Snai3, Snrk, Snrpn, Snx1, Sox12, Sox8, Sp100,
Sp140, Sparc, Spata13, Speg, Spink2, Spon1, Spry1, Spsb1, Ss18l1, St8sia1, Stag3, Stard10, Stat4, Sting1, Stk17b, Stmn3, Stpg1, Strada, Strbp, Stx1a, Sucnr1, Susd3, Susd4, Sv2a, Svil,
Syngr1, Syt11, Sytl2, Sytl3, Tafa1, Tbc1d15, Tbc1d20, Tbc1d31, Tbl1x, Tcea2, Tcea3, Tcfl5, Tead2, Tecr, Tent5c, Tex14, Them6, Timd4, Tiparp, Tjp3, Tlcd3b, Tm7sf2, Tmcc2, Tmem106c, Tmem145,
Tmem14a, Tmem169, Tmem243, Tmem44, Tmem45b, Tmem52b, Tmem59l, Tmem71, Tmem9, Tmie, Tmub1, Tnfrsf10b, Tnfsf10, Tnfsf4, Tnk2, Tnnt1, Tob1, Tpst1, Trappc2b, Trib2, Trim46, Trim69, Trim7, Trim9, Trip10,
Trnp1, Trpc1, Tsen54, Tshz2, Tshz3, Tspan2, Tspan5, Tspan7, Tspan9, Tspyl2, Ttc21a, Ttc3, Ttc39c, Tubb2a, Tubb2b, Tubb3, Tubb4a, Tubg2, Tuft1, Ubald2, Ubqlnl, Ubtd1, Upk1a, Vamp1, Vcl,
Vipr1, Vps9d1, Wdr33, Wdr54, Wdr59, Wnt1, Wnt10b, Xpc, Xpnpep2, Ypel1, Ypel2, Ypel4, Ythdc1, Zbtb21, Zdhhc11, Zdhhc19, Zdhhc9, Zfp2, Zfp36, Zfp90, Zhx3, Zmym2, Zranb1, Zscan18

Study: GSE30933
